Esrp2-as experiment 257
Mus musculus, LncRNA2Target, expression changes after lncRNA knockdown or overexpression

Genes that go up (19):
- 4930432E11Rik (RIKEN cDNA 4930432E11 gene)
- 4930521O11Rik (RIKEN cDNA 4930521O11 gene)
- Bfsp2 (beaded filament structural protein 2, phakinin)
- Bhlhb9 (basic helix-loop-helix domain containing, class B9)
- Fut9 (fucosyltransferase 9)
- Gm3103 (predicted gene 3103)
- Gm7628 (predicted gene 7628)
- Gm9402 (predicted gene 9402)
- H1f10 (H1.10 linker histone)
- Mir7085 (microRNA 7085)
- Ndst4 (N-deacetylase/N-sulfotransferase (heparin glucosaminyl) 4)
- Npsr1 (neuropeptide S receptor 1)
- Otof (otoferlin)
- Otub1 (OTU domain, ubiquitin aldehyde binding 1)
- Pcdhb19 (protocadherin beta 19)
- Pcsk5 (proprotein convertase subtilisin/kexin type 5)
- Ppp2ca (protein phosphatase 2 (formerly 2A), catalytic subunit, alpha isoform)
- Rps2-ps10 (ribosomal protein S2, pseudogene 10)
- Slc22a14 (solute carrier family 22 (organic cation transporter), member 14)

Genes that go down (27):
1810019D21Rik, 4930480K02Rik, B3gnt6, Cog1, Dhcr24, Gm11983, Gm13722, Gm14470, Gm29155, Gm48810, Gm5353, Gm5740, Gm6308, Gm6463, Gm8260, Ldlrad3, Letmd1, Meltf, Mir1960, Mir26a-2, Mmp8, Mucl3, Nlrp12, Siglecf, Spata31d1e,
Tacr3, Wnt8a
